Tofacitinib (citrate)_HepG2/C3A
Homo sapiens, Harmonizome dataset Tahoe Therapeutics Tahoe 100M Perturbation Atlas

Tofacitinib (citrate) perturbation in HepG2/C3A cell line (Tahoe Therapeutics)

Set type: drug perturbation
Association: gene-drug perturbation associations by differential expression of gene following drug perturbation
Measurement: gene expression by RNA-seq

Increased expression (100):
- SERPINE1 (serpin family E member 1)
- ERRFI1 (ERBB receptor feedback inhibitor 1)
- FN1 (fibronectin 1)
- AKAP12 (A-kinase anchoring protein 12)
- DSPP (dentin sialophosphoprotein)
- ENO1 (enolase 1)
- SAMD4A (sterile alpha motif domain containing 4A)
- C3 (complement C3)
- PLOD2 (procollagen-lysine,2-oxoglutarate 5-dioxygenase 2)
- FTH1 (ferritin heavy chain 1)
- RERE (arginine-glutamic acid dipeptide repeats)
- VMP1 (vacuole membrane protein 1)
- TNS1 (tensin 1)
- PEG3 (paternally expressed 3)
- VEGFA (vascular endothelial growth factor A)
- TF (transferrin)
- DLC1 (DLC1 Rho GTPase activating protein)
- PRAG1 (PEAK1 related, kinase-activating pseudokinase 1)
- SVIL (supervillin)
- FAT1 (FAT atypical cadherin 1)
- ITGA2 (integrin subunit alpha 2)
- JMJD1C (jumonji domain containing 1C)
- EEF1A1 (eukaryotic translation elongation factor 1 alpha 1)
- BCL2L1 (BCL2 like 1)
- DNAH17 (dynein axonemal heavy chain 17)
- EEF2 (eukaryotic translation elongation factor 2)
- HIVEP2 (HIVEP zinc finger 2)
- SORL1 (sortilin related receptor 1)
- ARHGAP9 (Rho GTPase activating protein 9)
- MYH9 (myosin heavy chain 9)
- ELL2 (elongation factor for RNA polymerase II 2)
- FRMD5 (FERM domain containing 5)
- NKD1 (NKD inhibitor of Wnt signaling pathway 1)
- EHBP1 (EH domain binding protein 1)
- EIF3A (eukaryotic translation initiation factor 3 subunit A)
- IGFBP3 (insulin like growth factor binding protein 3)
- CTSB (cathepsin B)
- SPTBN1 (spectrin beta, non-erythrocytic 1)
- PTTG1IP (PTTG1 interacting protein)
- DNAH5 (dynein axonemal heavy chain 5)
- UACA (uveal autoantigen with coiled-coil domains and ankyrin repeats)
- CCNY (cyclin Y)
- IGFBP1 (insulin like growth factor binding protein 1)
- FERMT1 (FERM domain containing kindlin 1)
- PKP4 (plakophilin 4)
- BNIP3 (BCL2 interacting protein 3)
- RPS18 (ribosomal protein S18)
- SLC2A3 (solute carrier family 2 member 3)
- P4HA1 (prolyl 4-hydroxylase subunit alpha 1)
- SPRED2 (sprouty related EVH1 domain containing 2)
- SEPTIN9 (septin 9)
- TBC1D8 (TBC1 domain family member 8)
- ARHGEF18 (Rho/Rac guanine nucleotide exchange factor 18)
- MACF1 (microtubule actin crosslinking factor 1)
- BHLHE40 (basic helix-loop-helix family member e40)
- LMCD1 (LIM and cysteine rich domains 1)
- ATP10A (ATPase phospholipid transporting 10A (putative))
- PPARD (peroxisome proliferator activated receptor delta)
- BMPR2 (bone morphogenetic protein receptor type 2)
- VPS54 (VPS54 subunit of GARP complex)
- MATR3 (matrin 3)
- WWTR1 (WW domain containing transcription regulator 1)
- RAI14 (retinoic acid induced 14)
- YME1L1 (YME1 like 1 ATPase)
- TMEM41B (transmembrane protein 41B)
- TPM4 (tropomyosin 4)
- FBXO42 (F-box protein 42)
- RPL26 (ribosomal protein L26)
- TPM3 (tropomyosin 3)
- XRCC5 (X-ray repair cross complementing 5)
- ENAH (ENAH actin regulator)
- ANXA5 (annexin A5)
- SMAD3 (SMAD family member 3)
- DOCK5 (dedicator of cytokinesis 5)
- EIF4B (eukaryotic translation initiation factor 4B)
- STAT3 (signal transducer and activator of transcription 3)
- SPATS2L (spermatogenesis associated serine rich 2 like)
- MLLT10 (MLLT10 histone lysine methyltransferase DOT1L cofactor)
- TMEM181 (transmembrane protein 181)
- CEP250 (centrosomal protein 250)
- RIN2 (Ras and Rab interactor 2)
- ITGB1 (integrin subunit beta 1)
- ITGB5 (integrin subunit beta 5)
- HSPA8 (heat shock protein family A (Hsp70) member 8)
- OPTN (optineurin)
- MTSS1 (MTSS I-BAR domain containing 1)
- SMURF1 (SMAD specific E3 ubiquitin protein ligase 1)
- TCIM (transcriptional and immune response regulator)
- RUNX1 (RUNX family transcription factor 1)
- ARFGEF3 (ARFGEF family member 3)
- DOCK4 (dedicator of cytokinesis 4)
- YAP1 (Yes1 associated transcriptional regulator)
- HLF (HLF transcription factor, PAR bZIP family member)
- PLEKHA1 (pleckstrin homology domain containing A1)
- PLEC (plectin)
- ANKRD1 (ankyrin repeat domain 1)
- ESYT2 (extended synaptotagmin 2)
- SESTD1 (SEC14 and spectrin domain containing 1)
- DIP2B (DIP2 acetate--CoA ligase B (putative))
- SCAF11 (SR-related CTD associated factor 11)

Decreased expression (100):
IGF2 SERPINA1 APOA2 TIMP1 MT2A TMSB10 APOB HMGA1 PDLIM5 MARCKS VCL GPC6 GMDS SCD SOX5 KIF21A LRMDA GNAS RPL34 ASPH ZBTB20 PLIN2 RPS21 PTCHD4 EPS8
TLE4 SLC38A2 RPL32 GLS2 RPLP2 SDC4 HNRNPA2B1 GPC3 CP SLC16A3 HMGA2 NPR2 RPL35A GAPDH RNF213 RPL23 ACTG1 ROBO1 NABP1 FHIT TFPI SNTB1 SOX4 INTS6 LRRTM4
SLC41A2 HP1BP3 ZSWIM6 ACSL4 MT1X MIDN ADGRG6 FNDC3B CNOT1 RBM39 DTNA ITIH2 NUCKS1 EGR1 TM4SF1 DENND4A FOXO3 SQSTM1 PHF3 YWHAB HS2ST1 RPS5 IRF2BP2 MAP1B FMNL2
PTPRK RPS24 CYB5R3 PALLD S100A9 HSP90AA1 VCAN CAMTA1 ANKRD12 AMBP P4HB NEDD4L DSCAM EIF4A1 RPS6 ARIH1 THOC2 ZNF804A CPEB4 H1-0 PFN1 OSBPL8 RPL9 RBM25 IFRD1
